psoriasis DOID-8893 mouse GSE27628 sample 822
Mus musculus, Enrichr library Disease Perturbations from GEO

Study: GSE27628
Set type: genes differentially expressed in disease samples or models against controls
Resource: http://www.ncbi.nlm.nih.gov/geo/

Up-regulated or higher (346):
St8sia5, Rilp, Rcan2, Fgf18, Tafa3, Cpeb1os1, Sox6, Ankrd23, Txlnb, Sucnr1, Pxmp2, Abcd2, Rragd, Glb1l2, Il20ra, 2210016H18Rik, Cox6a2, Klhdc1, Myoz3, Synpo2l, Cox7a1, H2bc18, Klhl41, Tcap, Fxyd1,
Cavin4, Sgcg, Trdn, Myf6, Mybph, Best2, Atf3, Reep1, Lgi1, Lrrc2, Neu2, Scgb1a1, Acta1, Styxl2, Me3, Rec8, Camk2b, Tph2, Pdk2, Stac3, Lrrc38, S100a7l2, Pcolce2, A530053G22Rik, Hmgcs2,
Usp13, Acyp2, Myo5c, Apol6, Thpo, Mymx, Myom1, Rasgrf1, Myoz2, Dlk1, Adprhl1, Ddit4l, Ampd1, Myh4, Isl1, Alpk2, A830039N20Rik, Hoxa9, Mtfp1, Mylpf, Ppp1r27, Klhl30, Cav3, Meiob, 2310047D07Rik,
Tars3, C6, Smco1, Th, Mlf1, Art1, Myh8, Lmod1, BC034902, Hjv, Des, Egf, Lce1m, Myom2, Prkag3, LOC100048884, Cand2, Pdlim3, Smtnl2, Tmod4, Htra4, 0610009L18Rik, Ifitm6, 2900019E01Rik, Pax7,
Asb14, Dab1, 2310002L09Rik, Myadml2, Popdc1, Ldb3, Clcn1, Atcayos, Ckm, Calml4, Obscn, Sult1e1, Sfrp4, D830039M14Rik, Lep, Gm11827, Fosb, Nnat, Trim63, Irs3, AI593442, Atp1b2, Sec14l5, Kbtbd13, LOC100502705,
Ryr1, Lmod3, Pm20d2, Tcea3, Myl1, Hspb7, Atp2a1, Lmod2, Magix, Myoc, Cacna1s, Atp1a2, Eno3, Atp1b4, 9330159F19Rik, Bbox1, Hspb3, BB144871, Asb10, Shisa3, Plcl2, Mybpc2, Cd209f, B430105A11Rik, Pkia,
Klhl40, D930003E18Rik, Hspb6, Prkaa2, 1110046J04Rik, Fgf6, Cox8b, Kcnc1, Pnck, Ttn, 2310015D24Rik, Skint10, Tnnt3, Asb15, Asb12, Opcml, Smpx, Myom3, Lbx1, Cyp2w1, Lppos, Cuzd1, Yipf7, Ppp1r1a, Actn3,
DUSP13, Eef1a2, Kcnj16, Srpk3, Kcnq5, 3300002P13Rik, Nrap, Foxc2, Plekhb1, 2310065F04Rik, Pvalb, Hhatl, Cmbl, B3galt2, Tnnt1, Nexn, Rpl3l, 2310040G24Rik, Aldh1a2, Mup10, Hrc, 1110002E22Rik, Plpp7, Ucp3, Agtr1a,
D830026I12Rik, Pgam2, Rasl2-9, Hspa1l, 4930512H18Rik, Pcdh8, Ppp1r3c, Fsd2, Serpina3c, Zfp354b, Acsl6, Adamtsl3, Scn4b, Krt222, Mlip, Ccl24, Itgb1bp2, Apobec2, Defb8, Il22ra2, Six4, Gmpr, Rapsn, Acad12, Kcna7,
Fbp2, Lingo3, Mterf2, Casq1, Plet1os, Smtnl1, Cacng6, Phkg1, Phka1, Myot, Cd209b, Capn3, Ctxn3, Misp3, Sypl2, Myf5, Slc26a4, Lrrc39, Bank1, Fcna, Padi2, Actn2, Plaat1, Alpk3, Adss1,
Mypn, Hoxa5, Slc38a4, Ankrd2, Sgca, Retnla, Shisa4, H19, Clca2, Mylk2, Zdbf2, Pitx2, Fzd4, Aldh1a1, Sectm1b, Abra, Mlxipl, Asb4, Ky, 4930429F24Rik, Smarcd3, Ckmt2, Xirp1, Vgll2, Trhde,
Ache, Neb, Perm1, Lypd2, Mylk4, Krt77, Krtap20-21, Abcc9, Myh2, Slc47a1, Snta1, Krt15, Ntf3, 4930550C14Rik, Six1, Tmem38a, Srl, Asb11, H2bc6, Myh1, Rtn2, Myoz1, Abcb4, Clic5, Dtna,
Tceal7, Itm2a, Csrp3, Aox3, Dhrs7c, Strip2, Slc8a3, Mapk12, Amy1, Synm, Mybpc1, Cacng1, Myl2, 4930426D05Rik, Ppm1j, Rbfox1, Pwwp3b, Chrdl2, Lynx1, Mrln, Ccdc146, Actc1, Tmem182, Pfkm, 1700120C14Rik,
Pcp4, Agl, Asb5, Plin5, Calcr, Asb2, Aox1, Macrod1, Trim54, Pygm, Popdc2, Cfap57, Neurl2, Pon1, Cmya5, Cap2, Unc45b, Col22a1, Gamt, Ca3, Dhdh

Down-regulated or lower (254):
2310076G05Rik, 4921508D12Rik, 4930435M08Rik, 5430421N21RIK, 6720418B01Rik, 6720468P15Rik, 9530036O11Rik, A030003K21Rik, A030005K14Rik, A030005L19Rik, A030014E15Rik, AA763521, Acan, Acod1, Adam12, Adamts16, Adamts20, AI043046, Akr1d1, Alox8, Aox4, Atp6v0d2, AU015723, B130021B11Rik, BC100530,
Bhlha9, Brinp1, Brip1, C030009J22Rik, Cacna2d3, Calhm4, Capn8, Cbln1, Ccl3, Ccl4, Ccn4, Cdhr1, Chi3l1, Chil3, Cldn4, Clec4d, Clec4e, Clec4n, Cnfn, Col11a1, Col24a1, Coxfa4l3, Cps1, Crabp1, Crisp1,
Cryba4, Crym, Cthrc1, Ctps1, Cxcl2, Cxcl3, Cxcl5, Cyp2g1, D730001G18RIK, Dclk3, Dct, Defb3, Defb4, Degs1l, Degs2, Depdc1a, Dlx1as, Dlx4, Elf5, Endou, Eno1, F7, Fbn2, Fbp1, Fcer1a,
Fcgr4, Fetub, Fpr2, Fxyd4, Garem2, Gjb6, GM19865, Gm6756, Gm7544, Gm7969, Gnmt, Gpnmb, Gpr143, Gpr15lg, Gpr35, Gpr37, Gprc5a, Gprc5d, Gsdmc, Gsdmc4, H2ac23, Has3, Haspin, Hhipl1, Hsd11b2,
Igfbp2, Igha, Igkv6-23, Igkv8-30, Iglc2, Il1b, Il1f10, Il1rl1, Il20, Il24, Il36a, Itgax, Jchain, Kcnk16, Rbp2, Kif18b, Kif26a, Klk6, Klk8, Krt18, Krt26, Krt28, Krt31, Krt33a, Krt33b,
Krt34, Krt35, Krt6b, Krt71, Krt72, Krt73, Krt81, Krt82, Krt85, Krt86, Krtap10-4, Krtap11-1, Krtap12-1, Krtap14, Krtap15-1, Krtap16-1, KRTAP16-6, Krtap19-1, Krtap19-3, Krtap19-4, Krtap19-5, Krtap26-1, Krtap28-13, Krtap31-1, Krtap4-13,
Krtap5-1, Krtap5-2, Krtap5-3, Krtap5-4, Krtap5-5, Krtap7-1, Krtap9-1, Krtap9-20, Krtap9-22, Lce3a, Lce3b, Lce3c, Lce3f, Lcn2, Lef1, LOC433053, Lrat, Ly6g6d, Lyg2, Matn4, Mc1r, Megf6, Mlana, Mmp10, Mmp12,
Mmp13, Ms4a4c, Mylk3, Myrfl, Nmu, Nrg1, Oca2, Olah, Padi1, Padi3, Ggt1, Piwil2, Pla2g4d, Plaur, Plekhg4, Pmel, Prl2c3, Prss27, Prss35, Psors1c2, Ptgds, Rbp1, Rnf182, Rtkn2, S100a3,
S100a8, S100a9, Saa1, Saa3, Scart1, Scgb1b27, Sct, Tdh, Serpina10, Serpina9, Serpinb3a, Serpinb6c, Sgpp2, Slc24a4, Slc34a2, Slc45a2, Slc7a11, Slc7a5, Slpi, Smim3, Spink12, Spon1, Sprr1b, Sprr2a1, Sprr2a2,
Sprr2d, Sprr2f, Sprr2h, Sprr2i, Sprr2j-ps, Sptssb, St8sia6, Steap1, Stfa2l1, Stfa3, Stra6, Syt4, Tac1, Tagln3, Tcf23, Tgm3, Timp1, Tmem132c, Tmprss11g, Tnc, Tnn, Trpm1, Tubb3, Tyr, Tyrp1,
Unc5c, Uox, Vsig8, Wfdc12
